Organism: Homo sapiens
Source: Enrichr library LINCS L1000 Chem Pert
Set type: genes differentially expressed after treatment with a drug or compound
Resource: https://clue.io/

Up-regulated or higher (115):
P2RX4, PHYH, KIF5C, BLVRB, CRYAB, FBN2, YPEL5, PI3, HERC6, SYT17, ACADVL, COMT, RAB31, CTSH, DDAH2, DTX4, IFI44L, TMC5, CRABP2, SESN1, GLUL, CAPG, SLC67A1, MAP3K8, BEX1,
ALOX5, TOX3, CYP4B1, SH3BGRL, IFI27, KDELR3, SLC1A3, WLS, H2AC25, BBLN, ISG15, PFKL, DDX60, TXNIP, CEACAM6, IFIH1, ORAI3, PSMB8, IRF7, HMGCL, AGRN, IFI44, MVP, HDAC6, ABCC6,
IFI6, RRAGD, REEP1, IFIT1, CD24, TTC3, MX1, DACH1, FCGBP, ASAH1, OPTN, HCP5, PPL, SLC2A10, SLC4A4, CTSB, HLA-F, TTC39A, RTP4, PBXIP1, GBP1, IFIT3, CFB, SULT1C2, UGCG,
ACKR3, RAP1GAP, HLA-E, CDK19, SPINK1, SCGB2A1, TMSB15A, RXRA, SELENBP1, PLEKHB1, CAT, ABLIM1, BLNK, ABAT, PPIC, OAS1, PIK3IP1, IFITM1, TSPAN3, EFNA1, DNAJB2, TCFL5, TSC22D3, AOC1, GSDMB,
TNFSF10, CCN3, PCLAF, OAS2, IRF9, TPP1, CP, PBLD, GATM, FUCA1, SERPINB1, PDZK1IP1, FOXO4, RPL31, PIK3C2B

Down-regulated or lower (53):
ABCE1 ACAT2 ACOT7 ACSL3 ALCAM ATP6V0B BOP1 C1QBP CAV1 CDCA4 CENPN COL15A1 COL6A3 CTNNAL1 DKK1 DLC1 DLK1 DUSP6 EIF1AX FABP4 FASN FN1 FOSL1 FST GCH1
HMGA1 IGF2BP3 ITGA6 ITPR1 KRT19 MAPK13 MRPL12 NIBAN1 NME1 NOLC1 NR3C1 ODC1 PHLDA1 PNO1 POSTN PRNP PTGS2 RGS4 SEH1L SPTSSA SRGN SRM TFPI2 TGFBR2 THBS1
TM4SF1 UPP1 YKT6

Set: LJP005 HT29 24H-PD-0325901-3.33
